Organism: Homo sapiens
Source: Enrichr library LINCS L1000 Chem Pert
Set type: genes differentially expressed after treatment with a drug or compound
Resource: https://clue.io/

Up-regulated or higher (82):
ABCF2 ACTL6B ADAMTS7 AK2 APEH APOBEC3G ASB8 ATG12 BCKDHB BMAL1 CAPN1 CAST CCDC40 CCL5 CEP76 CHAC1 CLN5 COA1 COMMD4 CYP4A11 DCTD DKK3 DNMT1 EHMT1 EID1
EPHX2 EPS8 FAM234B FKBP1A HFE IDE IER3 IFRD1 IGF2R IL27RA IL6ST IPO9 IQSEC3 ITCH ITGA2B JMJD7 KDELR2 KIF22 KLF9 MAPRE3 MIS18A MISP MPP3 MTCL1 NOX1
NPAS2 NPEPL1 NR0B1 NR0B2 OXCT1 PHC1 PMP22 PNLIPRP2 PPP1CA PPP2R5D PRAMEF11 RBM6 REEP4 RPA1 RREB1 SEC63 SFRP1 SOX11 SPATA6 SPATA7 SULT1E1 SYNRG TAF6 TCF20 TCP11L1
TEAD3 TGFB2 TM4SF1 TNFAIP8 TOX4 WSB2 ZNF512B

Down-regulated or lower (60):
AADAC AAK1 ABCC6 ACYP2 AKT3 ANK1 APRT BDH2 BHMT2 BMP2K C3 CA12 CALML4 CCDC25 CD6 CDK1 CNMD COL11A2 CORIN CORO1A CSGALNACT2 DNAJC12 DNTTIP2 DOCK6 EDA
EHD1 EIF4B ELSPBP1 ESS2 FMO2 FNBP1 GPATCH1 HDGFL3 HGD HIC2 HMBS HSPH1 IGHM KXD1 MELK P2RY14 PAFAH1B3 RAB11FIP2 RBCK1 RFC2 SESN1 SLC19A4P STX1A TJP1 TLR4
ZNF586 ZNF783 ZNF787 ZNF79 ZNF862 ZNF91 ZNHIT3 ZNHIT6 ZSCAN12 ZYX

Gene list: CPC006 WSUDLCL2 6H-ku-0063794-10.0
